Cell-essential genes from a targeted transcription factor screen in MV4-11
Homo sapiens, BioGRID ORCS

this is not a genome-wide screen; the authors screened a targeted kinase domain library in AML versus non-AML cells

Cells: MV4-11 (Acute Myeloid Leukemia Cell Line)
Setup: Timecourse, 12 Doublings
Phenotype: cell proliferation
Library: Human Kinase Domain-Focused CRISPR Knockout Library (CRISPRn, knockout, Cas9)
Format: Pool, negative selection
Genes scored: 479
Analysis: Log2 Fold Change (L2FC)
Hit criterion: Score.1 (CRISPR Score (CS)) < -1.5
Study: Tarumoto Y (2018), PMID 29526696

Hits (38):
- ATR (ATR checkpoint kinase): CRISPR Score (CS) -7.44
- CHEK1 (checkpoint kinase 1): CRISPR Score (CS) -7.21
- AURKB (aurora kinase B): CRISPR Score (CS) -6.24
- SIK3 (SIK family kinase 3): CRISPR Score (CS) -5.59
- PLK1 (polo like kinase 1): CRISPR Score (CS) -5.42
- PRP4K (pre-mRNA processing factor kinase PRP4K): CRISPR Score (CS) -5.36
- CDK9 (cyclin dependent kinase 9): CRISPR Score (CS) -5.17
- WEE1 (WEE1 G2 checkpoint kinase): CRISPR Score (CS) -4.71
- CSNK1A1 (casein kinase 1 alpha 1): CRISPR Score (CS) -4.52
- CDK1 (cyclin dependent kinase 1): CRISPR Score (CS) -4.52
- RIOK2 (RIO kinase 2): CRISPR Score (CS) -4.45
- CDK7 (cyclin dependent kinase 7): CRISPR Score (CS) -4.33
- BUB1 (BUB1 mitotic checkpoint serine/threonine kinase): CRISPR Score (CS) -4.24
- CDK6 (cyclin dependent kinase 6): CRISPR Score (CS) -3.98
- RIOK1 (RIO kinase 1): CRISPR Score (CS) -3.89
- CDC7 (cell division cycle 7): CRISPR Score (CS) -3.85
- FLT3 (fms related receptor tyrosine kinase 3): CRISPR Score (CS) -3.82
- TRRAP (transformation/transcription domain associated protein): CRISPR Score (CS) -3.36
- STK11 (serine/threonine kinase 11): CRISPR Score (CS) -3.26
- SMG1 (SMG1 nonsense mediated mRNA decay associated PI3K related kinase): CRISPR Score (CS) -3.02
- CDK13 (cyclin dependent kinase 13): CRISPR Score (CS) -2.86
- WNK1 (WNK lysine deficient protein kinase 1): CRISPR Score (CS) -2.81
- AURKA (aurora kinase A): CRISPR Score (CS) -2.74
- BUB1B (BUB1 mitotic checkpoint serine/threonine kinase B): CRISPR Score (CS) -2.66
- CDK12 (cyclin dependent kinase 12): CRISPR Score (CS) -2.53
- MTOR (mechanistic target of rapamycin kinase): CRISPR Score (CS) -2.49
- GAK (cyclin G associated kinase): CRISPR Score (CS) -2.35
- PKMYT1 (protein kinase, membrane associated tyrosine/threonine 1): CRISPR Score (CS) -2.35
- CDK11B (cyclin dependent kinase 11B): CRISPR Score (CS) -2.2
- PIM1 (Pim-1 proto-oncogene, serine/threonine kinase): CRISPR Score (CS) -2.17
- PLK4 (polo like kinase 4): CRISPR Score (CS) -1.97
- AK2 (adenylate kinase 2): CRISPR Score (CS) -1.87
- CLK3 (CDC like kinase 3): CRISPR Score (CS) -1.87
- MAP2K2 (mitogen-activated protein kinase kinase 2): CRISPR Score (CS) -1.8
- TRPM7 (transient receptor potential cation channel subfamily M member 7): CRISPR Score (CS) -1.77
- MAPK3 (mitogen-activated protein kinase 3): CRISPR Score (CS) -1.75
- DYRK1A (dual specificity tyrosine phosphorylation regulated kinase 1A): CRISPR Score (CS) -1.59
- ADCK2 (aarF domain containing kinase 2): CRISPR Score (CS) -1.52
